Organism: Rattus norvegicus
Source: Enrichr library TG GATES 2020 (part 1 of 2)
Set type: genes differentially expressed in rat or human cells and tissues after a compound
Resource: https://toxico.nibiohn.go.jp/english/

Genes (3369):
Oplah, Huwe1, Yif1a, Aox1, Slc27a1, Limd1, Lmcd1, Tardbp, Atg4b, Ccny, Usb1, Psap, Tubb2a, Serpina3l, Mios, Fxyd5, Gtpbp3, Gchfr, Ptgs1, Ilf2, Pfkfb1, Slc39a10, Cdc42ep3, Pdk1, Igfals, Dcun1d5,
Sardh, Pex7, Steap1, Ngdn, Atg9a, Synpo, Gbe1, Gipc2, Dmgdh, Gnai3, Rpa1, Ufm1, Ganc, Smim26, Ess2, Reck, Kank1, Smarca2, Mthfd1, Lcmt2, Pafah1b3, Amacr, Ctsc, Pemt, Rab27a,
Cxcr4, Ly6e, Lyve1, Pgm1, Iqgap3, Atxn7l1, Ddc, Mrpl57, Ccnf, Gtf2h1, Slc30a10, Cdk20, Ogfrl1, Get1, Prorsd1, Extl1, Gemin2, Sox6, Mettl26, Psmf1, Arhgdia, Acbd6, Cmas, Nuf2, Zfp639,
Fbxo22, Ecd, Dcaf8, Tle2, Gga2, Ppie, Ube2j1, Jpt1, Ttc36, SMS-PS, Eppk1, Gnptg, KIS2, Mppe1, Gipc1, Nup43, Rab23, Blzf1, Klkb1, B3gat3, Mamdc2, Mix23, Ddx23, Eya2, Acsf2,
Rprm, Ube2c, Nusap1, Nmt1, Decr1, Aptx, Fhip1b, Cars1, Cacna1d, Uba2, Eed, Btg2, Ppox, Rxra, Vps4a, Cert1, Gckr, Lrrfip1, Lims2, Pomp, Pbk, Mogat1, Hcfc2, Fam216a, Pafah1b2,
Galm, Acat1, Psme4, Araf, Slc7a6os, Rad52, Sema4g, Deptor, Glb1, Slc30a1, Ripply1, Ppp1r15a, Mgst2, Cyp27a1, Vkorc1, Khdrbs3, Fgd2, Zdhhc2, C8g, Slc25a23, Adgrl1, Smndc1, Cacybp, Ankrd42, Epb41l1,
Ggct, Isy1, Prkx, Sac3d1, Tmem176a, Ptk7, Atf5, Aurkaip1, Nxpe2, Asic5, Col4a5, Taf1d, Nudcd1, Aadac, Ldhd, Mgst3, Isg15, Chac1, Csf1r, Abhd2, Zfp330, Zswim1, Ttc38, Cep164, Gpank1,
Fam117b, Rarres1, Pttg1, Smim7, Sord, Gorab, Slc6a4, Aifm2, Senp7, Mcts2, Ctnnal1, Anapc2, Arpc4, Slc39a6, Ddx27, Cstb, Ccdc25, Txnl4b, Arhgap11a, Adgrv1, Stard13, Ublcp1, Nol9, Inhba, Ect2,
Col1a2, Rpl27, Afmid, Crlf2, Tbc1d15, Cux1, Bmf, Lto1, Hexim1, C7h8orf33, Eif2d, Isoc2b, Vps37a, Nme7, Gadd45gip1, Smg5, Dph3, Acaa2, Dennd6b, Bbox1, Abt1, Alyref, Pvr, Rora, Alad,
Pdha1, Ddx46, Csgalnact2, Fzd4, Nsun2, Mospd3, Melk, Terf2, Mbnl3, Kif21a, Pdk2, Ubl4a, Tgfbrap1, Rnf151, Flrt2, Snrnp27, Bet1l, Cenpm, Evl, Clec7a, Taf1, Ap1s2, Kmt5c, Foxn3, Gtpbp4,
B3galnt1, Nsun6, Mmd2, Sh3bgrl, Ftsj3, GM50478, Agfg2, Prr5, Khdrbs1, Mrc1, Spink1, Fam204a, Ergic1, Ppara, Ugt2a1, Bmp8a, Tifa, Abraxas2, Lypla1, Gtf3c6, Cd2bp2, Spsb1, Ndrg2, Mpc2, Stip1,
Ccng1, Polr1d, Ccdc137, Plxna2, Dipk2a, Impa2, DYNLT1A, Lsg1, Tmem33, Mblac1, Adh1c, H6pd, Aagab, Capns1, Thoc6, Ctcfl2, Wwc1, Eapp, Asb6, Ccdc80, Ptpmt1, Micu3, Plcb1, Mtf1, Pdcd2,
Masp2, Slc38a3, Ca2, Abtb1, Sptssa, Nherf1, Avpr1a, Thoc1, Erh, Slc3a2, Slc35b2, Tead1, Rnf128, LOC134484068, Ivd, Mphosph10, Aldob, Sfxn5, Cyp17a1, Cdca3, Sumo2, FAM177A, Abhd6, Commd2, Slc22a19,
Ephx1, Appl1, Asf1a, Tcp1, Slc66a2, Pth1r, S100a8, Ttc27, Mrpl22, Irs3, Clec14a, Atp23, Zbtb39, Psat1, Pfdn2, Pdk4, Alas1, Sqle, Nol8, Rras2, Pggt1b, Cttnbp2nl, Psmd5, Tp53rkb, Fahd1,
Itpr1, Oasl2, Otub2, Cela1, Ube2l6, Nceh1, Cd164, Fabp1, Calr, Ltn1, Agl, Smad4, Tbpl1, St3gal4, Rnf170, Mrps34, Prkra, Acot7, Rufy3, Mak16, Ptprs, Tox4, Cr1l, Reep5, Tspan33,
Pus1, Dpm1, Ccl24, Rbm19, Rnf144a, Aopep, Crbn, Map2k6, Cars2, Eef1d, Fam13a, Pigx, Hsd17b10, Spryd3, Fer1l5, Timp1, Hsd17b12, Zng1a, TCPM1, Selenop, Timm10, Arsa, Reg3a, Rab24, E2f5,
Foxh1, Pls1, Rpl4, Mrm2, Utp14a, C10h16orf90, Bud23, Acy3, Ckb, Tecpr1, S100a9, Hadhb, Myo1d, Wdr12, LOC102550999, Yipf1, Col1a1, Shld2, Rnf181, Dph5, Ugt2b34, Dnaaf9, Jam2, Cgnl1, Dnajc11,
Mrpl23, Agxt, Tmcc3, Pet100, Dgkq, Zdhhc23, Fn3k, Rcan2, Hey1, Irag1, Mrpl24, Nit1, Nos3, Paxx, Slc7a2, Dcn, Mboat1, Prkaca, Tbl3, Tbrg4, Pde12, Nrp1, MTERF1A, Nmi, Slc35a3,
C1h11orf58, Cdc34, Josd2, Slc7a1, Mgat2, Tmbim7, Rxrb, Usp39, Lrrc42, Pde2a, Bkgd, Gjb1, Ciao1, Mrpl53, Ajuba, Fabp4, Dnajc2, Ddx54, Fabp12, Calml4, Ncald, Fip1l1, Mta2, Tcf12, Smpdl3a,
Tc2n, Cldn10, Bdh2, Fdft1, P2ry12, Zyx, Gpalpp1, Aif1, Socs2, Slc25a3, Atrnl1, Midn, Recql5, Ptpdc1, Nsrp1, Trhde, Il2rg, Timm17a, Bud31, Fgl2, Tmem47, Lgmn, Snrpa, Ces1c, Sirpa,
Mad2l2, Msn, Nrg1, Ankrd50, Ei24, Sat2, Cd44, Cnot4, Sdf2l1, Slc34a2, Ccdc68, Tnfaip1, Smap2, Hdhd2, Golm1, Nap1l1, Etnk2, Mrps18a, Serpina4, Cbr4, Psmg2, Mief2, Ggh, Fam174c, Hao1,
Srrm2, Mzt2, Fcgrt, LOC100909739, Kif18b, Ccdc59, Rnf34, Phldb3, Ca7, Nadk2, Ak4, Slc2a5, Pyroxd2, Paqr7, Mtg1, Rbp4, Sod3, Snx11, Thap3, Stat5b, Klf2, Slc50a1, Hmgcr, Setd7, Ift43,
Aplnr, Afg2a, Pigy, Ssr2, Tnfaip8l1, Pex5l, Axl, St7l, Elovl2, Hcfc1, Hsd17b7, Ctps1, Pcdh18, Trmt10a, Abca5, Csad, Phyhd1, Cdr2, C4bpb, Wdr53, Rbm34, Calcrl, Slc45a3, Polr2m, Asph,
Spdl1, Rmnd1, Akirin2, Kiaa0040, Puf60, Upp1, Sh3bgr, Chchd5, Plod3, Casp9, Fads1, Mrps18b, Ccnl2, Aqp11, LOC102549726, Gulo, Klf4, Mcm10, Taok3, Serpina3c, Snrpe, Fndc4, Oxnad1, Miox, Rdh7,
Ints14, Btg1, Mttp, Matr3, Aspa, Tgfbi, Bcl11b, Rbm22, Pnpo, Tom1l2, Adsl, Zfp329, Etfb, Ssb, Abcb6, Pxdc1, Abcc3, Ubap1, Pbxip1, Svbp, Mus81, Kalrn, Rplp0, Rps23, Adprs,
Adh4, Ssh2, Fmo4, Rnd1, Psmd6, Ntaq1, Icam1, Rbms1, Bloc1s4, Reps2, Ptrh2, Trappc9, Lsm4, F8, Med9, Ppard, Qng1, Atp2b2, Tmem86a, Heatr1, Adamtsl4, Usp18, Mbtps2, Tsr1, Tfrc,
Ube2d3, Fabp3, Brf2, Slco1a1, Capn5, Abcb1a, Tut1, Cct4, Aqp8, Pop4, Vrk1, Rps3, Tmem186, Cttn, Stac3, Cyyr1, Gpatch11, Efcab7, H2ax, Gpatch2, Nek6, Nme3, Ebna1bp2, Ate1, Krt18,
Golga5, Scfd2, Pex39, Ppp2ca, Tnc, Rabggtb, Srpk1, Mink1, Exosc7, Mybbp1a, Grk5, Prpf38a, C7h8orf82, Abhd1, Srfbp1, Hnrnpu, Alg2, Ttpal, Tmem106b, Cinp, Dpp4, Rnf39, Bhmt2, Cipc, Tnpo2,
Acad11, Actl6a, Clybl, Lman2l, Exosc9, Nup210, Rpl26l1, Trub1, C12h12orf43, Ddx49, Hsph1, Prc1, Sult1c3, Etf1, Fbn1, Rif1, Nop2, Lmna, Meox2, Tbx3, Fundc2, Actn1, U2af1, Ddx47, Crip2,
Heatr3, Lsm8, Lyar, Fmnl2, Hebp1, Nxt2, Osgin2, Akr1c3, Disp1, Fam98a, Gpx3, Slc8a1, Slc25a44, Rnf138, Ctsh, Lpgat1, GM11575, Prpf40a, Abhd14b, Polr1a, Acot9, Meaf6, Cpsf6, Slc22a1, Heatr4,
Commd3, Agmo, Comtd1, Zfyve1, Arv1, Tmem177, Crip1, Uckl1, Eif4b, Rabl2, Zfp664, Eif1a, Utp25, Trim39, Abhd12, Tpcn1, Tnfrsf12a, Rbms3, Dstl1, Tmt1b, LOC102554796, Smtn, Ppp4r3b, Slc13a5, Dpys,
Slc16a7, Nubp2, Hipk2, Cyp2b3, Smarcb1, Tcea3, LOC102550606, Ttc7a, Cndp1, Ddah1, Pls3, Phtf1, Mid1ip1, Alg1, Ipmk, Lrrc47, Dpysl2, Naca, A3galt2, Sf1, Cyp4a3, Dspp, Mvd, Ighmbp2, Rars1,
Adora1, Caprin2, Klhl12, Zcrb1, Dnmbp, Nsun5, Slc43a1, Ppp2r2d, Nucb1, Lgr4, Btbd2, Phf23, Cdipt, Pxmp2, Mdm2, Ufc1, Hspa1a, Pfdn6, Rbfa, Heatr6, Sult1a1, Lpcat3, Rab4b, Zpr1, Ebag9,
Fbxo27, Opa3, Ssx2ip, Rundc1, Smoc1, Camlg, Klhdc8a, Slc22a23, Hnrnpll, Plin3, Pmp22, Mccc2, Cep290, Sema3c, Sack1d, Dtnb, Serpina3n, Cnksr3, Cnnm3, Apoa5, Cd4, Mecr, Pawr, Snrnp40, Zbtb8a,
Slc12a9, Pqbp1, Junb, F8a1, Polr1f, Stoml1, LOC100909729, Ces1d, Wars2, St6galnac3, Got1, Rrp15, Acot12, Itgb1, Ift54, Them4, Sugt1, Dido1, Dbp, Nvl, Lamc1, Plekha3, Sh3kbp1, Smn1, Dus2,
Klhdc2, Tppp, Acyp1, Ablim1, Psma2, Phldb2, Zbtb35, Tceanc2, Acaca, Ppa2, Pgam5, C8h11orf52, Trip4, Ctu2, Nthl1, Fpgt, Son, Ptprk, Pla2r1, Loxl2, Pdcd4, Ptger3, Il1a, Slain2, Mrpl38,
Agtrap, Ccnd2, Gtf2h2, Tnpo1, Slc25a13, Ccr1, Fnta, Chchd1, Slc1a4, Kitlg, Impdh2, Mnat1, Lzic, Pim3, Cfap36, Iws1, Glrx3, Sgpl1, Rabgef1, C2cd2, Pcmtd1, Depdc7, Smarcad1, Nsdhl, Aldh9a1,
Atp8a1, Papola, Pdcd2l, Cryl1, Gtf2f1, Mro, Ugdh, Nnt, Gstp3, Lrrc41, Dmxl1, Lhpp, Vac14, Rpusd4, Dgkz, Gpt, Sort1, Slc23a2, Cdc20, Wdr3, Znhit2, Amz2, Dio3, Eif4a3, Lect2,
Bace2, Maob, App, Nnmt, Acsl4, Dao, Aoc1, Apex1, Cryzl1, Aco1, Cib1, Parm1, Sdc4, Sorbs3, Arfgap1, Eif3k, Rbm5, Slc25a1, Gjb2, Slc13a2, Rcn1, Pef1, Rbm26, Hsd17b13, Man1a1, Cenpf,
Emc6, Ppl, Itfg2, Exosc1, Dcaf11, Exosc2, Ap5z1, Erp29, Eps8l2, Lactb2, Epc2, Echdc1, Med31, Vps33a, Pbrm1, Ssc4d, Prkar2a, Crot, Rnf152, Myorg, Nectin1, Fgfr2, Onecut2, Axin2, Srrd,
Eif5a, Zfp322a, Pon3, Ercc8, SUPT4A, Cct7, Mrps35, Aldh6a1, Ciao2b, Ifrd2, Utp11, Rnf113a1, Rmp24, Gls2, Cyp2j4, Irak2, Crb3, Rab5if, Cwc27, Dnlz, Ca5b, Fkbp2, Apobec1, Psd3, Trappc6a,
Pygl, Trim14, Snx10, Wdtc1, Apon, Pgrmc2, Sertad1, Igfbp7, Acsm3, Slc6a13, Chchd10, Shcbp1, Tent2, Acp5, Usp10, Asl, Cdk14, Acin1, H1f6, Slc35f6, Dpf2, Alox15, Tmem119, Slc10a2, Fech,
Pcbp3, Cd163, Cd59b, Thap7, As3mt, Crybg2, Pax9, Vcf2, Arhgef10, Afg1l, Rps24, Zfp335, Cdk12, Riok2, MINDY4B-PS, Il7, Abcf1, Pctp, Eif3d, Trmt5, Fkbp8, Eif2ak2, Mtmr2, Yars2, Ubr2,
Cyp2j10, Dnajc21, Golt1b, Nudt21, Mrpl52, Gde1, Urad, Pltp, Nck2, Irf6, C19h19orf53, Hacd1, Gtpbp10, Glcci1, Folr2, Lig3, Ywhah, Pdxdc1, Cibar1, Abitram, L3mbtl2, Ccne2, Dcxr, LOC102556004, Ptpn18,
Anapc16, Eif4e2, Mbl1, Kif3b, Plaa, Mcee, Gar1, Ncaph2, Zmat3, Bmal1, Cadm1, Dctn4, Pter, Rwdd2b, Klhl13, Prrc2a, Fiz1, Tbl1x, Tpgs1, Lmf1, Nipsnap1, Dnaaf5, Trip6, Tmem69, Mrpl21,
Saal1, Sltm, Agmat, Auh, Pak1ip1, Lilra5, Ptpn1, Polr3c, Riox2, Apex2, Nt5c3b, Lemd2, Ppp1r10, Dera, Cyp2d2, Cd81, Lsm3, Ccnt2, Qsox2, Rab35, Pecr, Ltbr, Fam32a, Sult1b1, Akr1d1, Rtcb,
Slc19a2, Ang, Polr1g, Zfp688, Emcn, Nr0b2, Mtmr11, Prkg1, Cdkn1a, Slx4ip, LOC100910237, Rrp1b, Dclre1b, Kti12, Rhobtb1, Scnm1, Fxyd1, Nubpl, Acad10, Tomm6, Angptl6, Atg14, Cd24, Lrp2, Ccna2,
Fxyd6, Echdc2, Acsl3, Eif1-ps3, Trmt10b, Itpkc, Stx5, Urb1, Ak6, Mettl2a, RT1-M3-1, Ncdn, Nop58, Rarb, Stt3b, Hes6, Mrpl14, Reln, Eif3g, Jak2, Bphl, Perp, Bpgm, Pnpla3, Adtrp,
Amhr2, LOC102546572, S100a11, Nfu1, Fgfr1op2, C18h5orf63, Pradc1, Ptn, Tacc2, Exoc6b, Aebp2, LOC102546432, Slco5a1, Lhfpl2, Ube2n, Rpl34, Apoa2, Ghrl, Nhej1, Amy1, Timm8b, Lzts3, Sqstm1, Hyal2, Plpp3,
Zcchc8, Ttc9, Nufip1, Gpam, Gpd1l, Kdm3b, Wdr24, Col14a1, Klhl7, Cyp2f4, Dus4l, Id2, Ifi27l2a, Arl6ip4, L3hypdh, Creg1, Sparc, Psmb10, Pycr2, Ppm1k, Tlnrd1, Spon2, Cdc42ep1, Depdc1, Tmem126a,
Rpl23a, Gstcd, Sephs1, Ntng1, Pla2g12a, Fkbp11, Coil, Zfp622, Trex1, Plaur, Plxnb2, Fgf21, Pink1, Itgb3bp, Plekhb1, Sil1, Nme1, Ggps1, Togaram1, Pgap2, Kiaa1671, Dnajc7, Otc, Erg28, Sbds,
Nab1, Nfam1, Fastkd2, Lcn2, Ube2k, Chd1l, Pigp, Rcbtb1, Lats1, Wdr41, Slc17a4, Paip1, Arrb2, Tln2, Cd86, Rnf141, LOC102550246, Kif23, Sert1, Mmp14, Tcp11l2, Utp20, Serpinb6a, S100a6, Azin1,
Hmgcs1, Ackr3, Cyp4f4, Abl2, Alg10, Ly6i, Flot1, Mpeg1, Mybl1, Lbp, Ehhadh, Mmut, Eef1b2, Dctn6, Pspc1, Gstm4, Anxa4, LOC102554481, Mark2, Zfp280c, Hdac11, Acyp2, Abcc8, Dohh, Rab7a, Dut,
Rpl19, Ywhaq-ps1, Rnf114, Atr, Pigr, Elovl6, Smarce1, Nr1i3, Arl5a, Ptprd, Fmo1, Cdk18, Hypk, Mt2, Rpl24, Itgb1bp1, Orc6, Cyp2a2, Cdip1, Fbxl12, Cds2, Nit2, Epb41, Smim30l1, Tpd52l2,
Smc5, Manbal, Actr6, Ska1, Agtr1a, Arl6ip6, Gsta1, Kifc2, Sbno1, Timm9, Zbtb45, Stk4, Osbpl11, C1h19orf33, Birc5, Man2a1, Crls1, Ptbp1, Rpp25l, Apmap, Cdkn2aip, Jun, Ireb2, Gosr1, Rps15,
Pwp2, Chuk, Cmbl, Scnn1a, GM7935, Msl3, LOC100911553, Eif1ad, Klrg1, Ctsd, Hinfp, Tfdp2, Man2c1, ZNF25, Lrp11, Ltv1, Jak3, Rnh1, Acsl1, Abcb10, Tmem9, Rpusd3, Hs1bp3, Retsat, Col3a1,
Ccpg1, Wasl, Znrd2, Hexb, Med13l, Uba7, Mrpl49, Pip4p2, Fastkd5, Xylt2, Lipa, Tbc1d8, Slco1a4, Bbc3, Ca1, Slc25a48, Tnip2, Slc61a1, Mtap, Serpina6, Phlda2, Lgals9, Clic1, Ino80c, Rhoc,
Ccar1, Orc5, Meis1, Havcr1, Dnajc15, Gart, LOC100910427, Scarb1, Dnajc17, Tmem184c, Anks4b, Dctpp1, Mknk2, Esam, Suclg2, Gaa, Serpinf1, Elof1, Cenpw, Bod1, Hibch, Zc3h18, Dimt1, Csnk1a1, Eci3,
Enc1, Tnk2, LOC102552369, Vta1, Ugt2b1, Snx6, Ddx18, Phlda3, Rnf20, Ddx56, Hgd, Rbl2, Mcam, Dhtkd1, Rdh11, Atrx, Acsl5, Kif20b, Sf3b5, Slc39a8, Lhx2, Tasor2, Nudt14, Poc5, Jagn1,
Clec4f, Smim14, Rps16, Slco3a1, Tle1, Pofut2, Naa20, Glrx2, Timm22, Zc3hc1, Ceacam1, Abcb11, Eipr1, Csrp1, Smchd1, Nme2, Hfe, Gldc, Slc35a4, Ddx21, R3hcc1l, Clpb, Dpyd, Tom1l3, Pacrgl,
Amn1, Zwint, Nucb2, Pdcd11, Bub1, Coq10a, Clpp, Gab1, Utp23, Hexa, Pias2, Ggact, Cct6a, Csgalnact1, Zfp120, Irf9, Tubg1, Trappc4, Dpy19l1, Mnd1, Ctsb-ps, Gadl1, Rab38, Ramp2, Mrto4,
Nr1i2, St13, Cpsf2, Bad, Corin, Timm8a1, R3hdm2, Gmnn, Commd7, Ipo4, Fam89b, Col5a2, Cyp2j3, Pigk, Tk1, Lclat1, Itgb5, Kif16b, LOC501038, Gstm1, Gsta3, Cybb, Rxrg, Ccdc6, Fn3krp, Rabep1,
Dock11, Pfdn4, H2AW, Sin3b, Gpld1, Kcnj8, Vwa8, Rnf25, Nadk, Kif11, Ggcx, Guk1, Pabpc1l2a, AI837181, Aldh1l2, Ccnc, Eif2b2, Ano7, Idh2, Myh7b, Iyd, Farp2, Dbn1, Ndst1, Xpo7,
Coq8b, Sub1, Etfdh, Bloc1s2, Wdr33, Abcg5, Phf5a, Nelfa, Gucd1, Rassf1, Nmrk1, Cep44, Pgrmc1, Aox4, Pes1, Polb, Csrnp1, Rex1bd, Itpa, Golga7, Pcgf1, Foxk2, Lrat, Hibadh, Sc5d,
Irak3, Tsc22d2, Cd1d1, Tmem209, Emc8, Shpk, Rnaseh2b, Psen1, Rpf2, Drgx, Haus6, Selenos, TMEM167, Lsm1, Ccdc71, Decr2, Vhl, Neurl3, Ddah2, Gusb, Chsy1, Dennd2a, Zyg11b, Slirp, Svil,
Maf1, Actn2, Ggt5, Odf2l, Slc13a4, Gatb, Apoc2, Pklr, Rnpep, Orc4, Mgam, Tnfaip6, Cemip, Usp15, Acadsb, Abce1, Top1mt, Zranb2, Rpl11, Cacul1, LOC102552625, Ifrd1, Cd63, Chrac1, Pnrc2,
Ifitm2, Dsc2, Ddx28, Sccpdh, Med6, Serpine2, Arhgap26, Tmlhe, Ndufaf1, Podxl, Olr59, Dtwd2, Pald1, Mcl1, Nol11, Nim1k, Adss1, Pold4, Mmp2, Ppif, Psmc6, Sfxn3, Mllt1, Frmd8, Dlgap4,
Zfp219, Ercc1, Aff4, Tbc1d1, Chchd7, Sorbs1, LOC100912041, Aplp2, Etnk1, Cebpz, Mrpl32, Xrcc6, Trappc13, Prodh1, Col13a1, G6pc2, Ctsl, Ube2e3, Rbp1, Eif3m, Trim3, Clcc1, Ica1, Cxcl12, Cyp4f6

Set: 24hr cycloheximide
